# CPD001 PC3 24H-amethopterin (r,s)-10.0

Organism: Homo sapiens
Source: Enrichr library LINCS L1000 Chem Pert
Set type: genes differentially expressed after treatment with a drug or compound
Resource: https://clue.io/

Up-regulated or higher (69):
ANKRD12 ADSL HS2ST1 PMPCA ANO10 NR2F6 ELK4 ACO2 ITGB3 GNAI2 ILRUN CDC14B ATP1A1 FAM163A CASKIN2 PMP22 C6orf62 IGSF3 KIRREL1 ST3GAL6 HNRNPL DGCR6L CAPN10 CALY H4C4
REX1BD GAPDH AIRIM ALDH1L1 GALNT1 DPM2 PNLIPRP2 EPS8 ATP6V0E2 PSMG1 EDA NPBWR2 DPT FDPS SATB1 CLN3 APOE EPHB2 ATXN2L AP2S1 CEBPD RARB CALCRL CEP72 EP300
PRKAR1B HDAC6 APMAP CA4 P2RY14 ARIH1 NOS3 BBS4 GREM2 CD81 RETREG2 TPI1 CRY2 DEPDC1 TRAPPC3 ENPP1 CD164 RBCK1 ACOX1

Down-regulated or lower (40):
- BABAM2 (BRISC and BRCA1 A complex member 2)
- BCAT2 (branched chain amino acid transaminase 2)
- CACNB2 (calcium voltage-gated channel auxiliary subunit beta 2)
- CDC16 (cell division cycle 16)
- CDKL5 (cyclin dependent kinase like 5)
- CDV3 (CDV3 homolog)
- CNIH1 (cornichon family member 1)
- CPNE6 (copine 6)
- CPOX (coproporphyrinogen oxidase)
- DAXX (death domain associated protein)
- DDX31 (DEAD-box helicase 31)
- DHRS2 (dehydrogenase/reductase 2)
- DRP2 (dystrophin related protein 2)
- EIF4G1 (eukaryotic translation initiation factor 4 gamma 1)
- ENOPH1 (enolase-phosphatase 1)
- HDGFL3 (HDGF like 3)
- HROB (homologous recombination factor with OB-fold)
- IFNA14 (interferon alpha 14)
- ITGB5 (integrin subunit beta 5)
- JMJD7 (jumonji domain containing 7)
- LMX1B (LIM homeobox transcription factor 1 beta)
- MBD3 (methyl-CpG binding domain protein 3)
- MDN1 (midasin AAA ATPase 1)
- MPZL1 (myelin protein zero like 1)
- NR4A2 (nuclear receptor subfamily 4 group A member 2)
- OXCT1 (3-oxoacid CoA-transferase 1)
- PHGDH (phosphoglycerate dehydrogenase)
- PLEKHH3 (pleckstrin homology, MyTH4 and FERM domain containing H3)
- PRLH (prolactin releasing hormone)
- PRR16 (proline rich 16)
- RPN1 (ribophorin I)
- SLC19A4P (solute carrier family 19 member 4, pseudogene)
- SOX11 (SRY-box transcription factor 11)
- STAT5B (signal transducer and activator of transcription 5B)
- TAPBPL (TAP binding protein like)
- TCEA2 (transcription elongation factor A2)
- TERF2IP (TERF2 interacting protein)
- ZNF787 (zinc finger protein 787)
- ZNF83 (zinc finger protein 83)
- ZNF862 (zinc finger protein 862)
